KLF7
Homo sapiens, CM4AI KOLF21J CRISPRi Gene Perturbation Atlas, Harmonizome

Up-regulated genes (242):
CAP2, AMDHD1, TMEM267, ACOX2, PTF1A, GNA15, HAO2, CHI3L2, BTNL9, NPSR1, TNPO2, PTGIR, GAGE10, FGR, KLHL10, DMRT1, IGFBP3, EBF2, SLC16A6, FYB2, H3C13, NR6A1, IL1B, FABP1, COX14,
AGFG1, NOS3, C9orf152, CSNK1D, AIPL1, PSKH2, ITGA2, VDR, CHADL, PAPOLB, OTOP2, CXCL13, CDHR4, WDR97, SCG2, FOSL2, OR2D3, GOLGA8M, ABRA, GJD4, TNFSF9, PLN, BLNK, MEIG1, FCER2,
GPRIN1, SRGAP2, ECE2, CSMD3, RSRC1, SERPIND1, ARHGAP36, LILRA4, TXNL4A, RP2, SEZ6, PRICKLE4, ANKUB1, C17orf113, ERVFRD-1, SPINK14, CHST5, CSRP3, ZNF345, DEFB107B, B3GALT2, UCP1, PLET1, KLK14, JAML,
STMND1, IL5RA, ABCA13, CYC1, DNAH12, HIPK4, ATP2B3, TMEM151A, DIS3, RAG1, C1orf105, ECM1, RS1, ABCD1, KLF4, AHCYL1, HPCAL4, FPR2, CRH, OTP, AMER2, METTL2B, CYRIB, ADAM21, GREM2,
TMEM178B, NPFF, FAM120B, DLX5, DCAF12L2, DEFB134, AGBL5, SPMIP10, TRIM55, AOAH, FKBP6, CABP4, GUSB, CHRFAM7A, LGALS4, ADGRE3, KISS1, AKNAD1, SYCP2, TSG101, MYL3, MYBPC1, AKAP3, LMNTD2, CPNE6,
MINAR1, KLRB1, FAM228A, ZNF98, ABCC2, ACSL6, FITM1, TRIM17, BPIFC, HSD17B13, ZNF835, DDX55, TMPRSS11A, TOMM7, AOC3, NUTM2D, CBR4, OXGR1, GAPDHS, LCN1, CIMIP2A, PARP9, GRXCR2, CCDC38, FHAD1,
CD177, BBC3, CKM, TMED6, TTC9B, H2AC1, USP12, OSGIN1, TRPC5OS, FAM24B, LPAR5, TAF1L, TRAPPC2L, CABCOCO1, OOEP, TICAM1, LOC124904942, BMP2, LOC102723971, SRD5A2, GLT6D1, NOTCH4, ATP6V0D2, THSD4, PGM5,
SCN3B, RFX3, PLSCR1, ERICH1, SPATA18, CD52, KCNQ5, IL4, CLN6, ARTN, LCN2, TCEA3, CCER2, STK38, MICALL2, OVOL3, CAMK2B, TBX15, SLC35B4, TFEC, ZPBP, CEP15, KLK7, GBP6, CFAP99,
OR1C1, NHLRC4, NBPF8, BIN1, KCTD4, IL16, FGF7, XRCC1, AZGP1, POTEJ, NRAP, PRF1, OVCH1, CTAGE9, AHDC1, ZNF831, P2RY8, H2BC14, SOX1, ACP3, EPHA10, HUS1B, PLEKHN1, OR10A2, CD80,
E2F1, CCDC121, OR9Q1, SP9, TFAP2A, LRRC31, PFN4, ERMN, OOSP3, PRR14L, PEBP4, ABHD15, CRYBB3, GJD2, FRG2C, ASB18, COX7A1
